Organism: Homo sapiens
Source: Enrichr library HDSigDB Human 2021
Set type: gene signatures collected for Huntington's disease research
Resource: https://www.hdinhd.org/

Genes (1598):
A4GALT, AAMP, AAR2, AARS2, ABAT, ABCA1, ABCA7, ABCB10, ABCB4, ABCC5, ABCF2, ABCF2-H2BK1, ABCF3, ABCG2, ABCG4, ABHD14B, ABTB2, ACAA2, ACAD9, ACADM, ACAT1, ACIN1, ACKR5, ACOT1, ACOT2,
ACOT7, ACOT8, ACOT9, ACP2, ACSBG1, ACSF3, ACTL6A, ACTR1B, ACTR5, ACTR8, ACVR2A, ACY3, ADAMTS19, ADAMTS9, ADCK5, ADGRG1, ADNP, ADPRH, ADRM1, AFG3L2, AFMID, AGBL4, AGK, AHCYL2, AHI1,
AHSA1, AHSA2P, AIFM1, AK4, AK4P3, AKR1A1, AKR1B1, AKR7A2, AKR7A3, AKR7L, ALDH18A1, ALDH1B1, ALDH5A1, ALKBH6, ALMS1, ALYREF, AMBRA1, AMD1, AMDHD2, AMIGO3, AMN1, AMOT, ANAPC5, ANAPC7, ANGPTL4,
ANKLE2, ANKRD16, ANKRD45, ANKS6, ANP32E, ANTKMT, AP1B1, AP1S3, AP3B2, AP3D1, AP3M2, AP4E1, AP5B1, AP5M1, APBA2, APEX1, API5, APMAP, APPBP2, APTX, ARF1, ARFGAP1, ARHGAP1, ARHGAP29, ARHGAP42,
ARHGAP6, ARHGEF18, ARHGEF25, ARL1, ARL10, ARL14EP, ARL5C, ARMC5, ARMC8, ARMCX2, ARMCX5-GPRASP2, ARMCX6, ARMH3, ARVCF, ASB6, ASF1A, ASF1B, ASH2L, ASL, ASNS, ATCAY, ATE1, ATG16L2, ATG4B, ATP13A1,
ATP23, ATP5F1A, ATP5F1B, ATP5MC1, ATP6AP1, ATP6AP2, ATP6V1A, ATP6V1B2, ATP6V1C1, ATP6V1F, ATP6V1H, ATP7A, ATR, ATRIP, ATXN10, ATXN7L2, AURKAIP1, AVL9, AXIN1, B3GALNT1, B3GALT6, B4GALT3, B4GALT7, BAG2, BAIAP3,
BANP, BBS1, BCAS3, BCKDHA, BCKDHB, BCKDK, BCL7B, BEAN1, BEGAIN, BEND3, BEND4, BEX1, BEX2, BFAR, BHLHE22, BLCAP, BLMH, BMI1, BMP4, BNIP1, BNIP2, BORCS7, BPNT1, BRCA1, BRD1,
BRF2, BRINP3, BROX, BSCL2, BTBD2, BTBD3, BUB3, BUD23, BYSL, BZW2, CAAP1, CAND1, CAPN1, CAPN10, CAPN6, CAPZA1, CASKIN2, CAST, CBR1, CBX4, CBX8, CC2D1A, CCAR1, CCAR2, CCDC117,
CCDC120, CCDC126, CCDC141, CCDC177, CCDC22, CCDC51, CCDC77, CCDC87, CCDC93, CCL15, CCL23, CCT2, CCT3, CCT4, CCT5, CCT6A, CCT7, CCT8, CD1D, CD200, CD2BP2, CD36, CD99L2, CDAN1, CDC20,
CDC23, CDC45, CDC7, CDH18, CDIP1, CDIPT, CDK9, CDKL1, CDKL2, CDKN1C, CDS2, CELF6, CEMIP2, CENATAC, CENPN, CEP152, CEP164, CEP43, CEP57, CEP68, CEP78, CEP89, CEP97, CERS5, CFAP410,
CHD1L, CHD3, CHDH, CHMP2B, CHP2, CHPF2, CHRNB2, CHST10, CHTF18, CHTF8, CIAO1, CIAPIN1, CILP2, CIRBP, CKS2, CLCN3, CLCN4, CLDN14, CLK1, CLPB, CLSTN1, CLVS2, CMAS, CMC4, CMTR2,
CNNM3, CNOT10, CNTN6, COG6, COG7, COG8, COIL, COL11A1, COL18A1, COL9A2, COL9A3, COLGALT1, COLGALT2, COMMD3-BMI1, COMMD7, COPA, COPB1, COPB2, COPE, COPS8, COQ3, COQ6, CORO1A, CPED1, CPTP,
CRMP1, CRY1, CRYZ, CS, CSE1L, CSNK1D, CSTF2T, CTDP1, CTNNB1, CTNNBL1, CTR9, CTSL, CTSV, CTU1, CTU2, CUL4A, CUL5, CUL7, CYB561, CYFIP1, CYP2J2, CYP4X1, CYS1, CYTH2, CZIB,
DANCR, DARS2, DCAF12L1, DCAF12L2, DCAF5, DCHS1, DCLRE1C, DCPS, DCUN1D4, DCX, DDB1, DDHD2, DDOST, DDX18, DDX20, DDX21, DDX23, DDX28, DDX31, DDX5, DDX52, DDX54, DEDD2, DEGS2, DELE1,
DENND4C, DENND6B, DERPC, DGAT1, DGCR2, DGCR8, DGKE, DHTKD1, DHX16, DHX30, DHX36, DHX37, DHX57, DIS3, DIS3L, DISP3, DLEU7, DMAP1, DMRTA1, DNA2, DNAJB1, DNAJC11, DNAJC12, DNAJC14, DNAJC18,
DNAJC6, DOCK11, DONSON, DPH2, DPH3, DPH3P1, DPH7, DPYSL4, DRAXIN, DRG2, DSEL, DSP, DUS3L, DXO, DYNC1I1, DYNC1LI1, DZIP1, EARS2, EBF1, EBF3, EBPL, ECD, ECE2, ECH1, EDC4,
EDEM3, EEF1A1, EEF1A1P5, EEFSEC, EGF, EHMT1, EHMT2, EID1, EID2, EID2B, EIF1AX, EIF1AY, EIF2B5, EIF3E, EIF3M, EIF4A2, EIF4A3, EIPR1, ELOVL2, ELP2, ELP4, EMB, EMC1, EMG1, ENDOV,
ENPP3, ENSA, ENTPD6, EPHB3, EPM2A, ERCC1, ERCC3, ERCC6L, ERMARD, ERP29, ETF1, ETFDH, ETV3, EXD2, EXOC1, EXOC7, EXOC8, EXOSC2, EXOSC7, F2R, F8A1, F8A2, F8A3, FAAH, FAF1,
FAHD1, FAHD2A, FAHD2B, FAM168B, FAM169A, FAM185A, FAM219B, FAM53C, FAM76B, FANCG, FANCL, FARSA, FASTKD1, FBLN2, FBXL2, FBXL3, FBXL5, FBXL6, FBXL8, FBXO21, FBXO22, FBXO25, FBXO28, FBXO3, FBXO31,
FBXO33, FBXO34, FBXO46, FBXO6, FCRL2, FEM1B, FGD1, FGD2, FGD5, FHIP1A, FHL1, FIRRE, FKBP14, FKBP4, FKBP9, FLCN, FLII, FMC1, FMC1-LUC7L2, FMNL3, FNTA, FOXC1, FOXF1, FOXQ1, FRZB,
FSTL5, FTL, FUBP3, FXYD6, FXYD6P3, FZD1, G3BP1, G6PC3, GAA, GABRA5, GABRG2, GADD45GIP1, GALK2, GALNT16, GALNT9, GANAB, GAP43, GAPVD1, GARS1, GART, GATA2, GBA2, GCFC2, GCNT7, GDA,
GDAP1L1, GDI1, GEMIN5, GGACT, GGPS1, GGT7, GINS3, GIPC1, GKN3P, GLA, GLE1, GLI1, GLO1, GLRA3, GLS, GLYR1, GMDS, GNA11, GNL3L, GOLGA1, GOLPH3L, GORASP1, GP5, GPAA1, GPC5,
GPD1L, GPER1, GPN1, GPN3, GPR101, GPR85, GPRASP1, GPRASP2, GPRIN1, GPRIN2, GRAMD4, GRB10, GRK2, GRK6, GRWD1, GSPT2, GSTO1, GTF2IRD2, GTF2IRD2B, GTF3C3, GTF3C4, GTF3C5, GTPBP8, GUCY2F, GUF1,
GULP1, H1-1, H1-3, H1-5, H2AC21, H2AC4, H2AC8, H2BC10, H2BC11, H2BC13, H2BC21, H2BC4, H2BC5, H2BC6, H2BC7, H2BC8, H3-3A, H3-5, H3C13, H3C14, H3C15, H3C2, H4C1, H4C11, H4C12,
H4C13, H4C14, H4C15, H4C16, H4C2, H4C3, H4C4, H4C5, H4C6, H4C8, H4C9, HACD3, HACE1, HADH, HADHA, HAGH, HAP1, HARS1, HARS2, HAS1, HAUS2, HBB, HBD, HCFC1, HCFC2,
HCRTR2, HDAC2, HEATR1, HECTD3, HERC3, HERC4, HERPUD1, HES1, HES5, HES6, HEXIM1, HGSNAT, HJURP, HMCES, HMG20A, HMGCS2, HNMT, HNRNPK, HOOK2, HP1BP3, HPRT1, HRH1, HSD17B4, HSD17B8, HSDL2,
HSPA13, HSPA1A, HSPA1B, HSPA5, HSPA9, HTR2C, HYOU1, IARS2, IBA57, IDH3A, IFITM1, IFITM2, IFITM3, IFT38, IFT56, IGDCC4, IL17RD, ILF3, IMMT, INHA, INSYN2B, INTS1, INTS10, INTS13, INTS14,
INTS2, INTS5, INTS8, INTU, IP6K1, IP6K2, IPCEF1, IPO11, IPO8, IPO9, IRF2BP1, IRX5, ISL1, ISOC1, IST1, ITFG2, ITGA3, ITM2A, ITPKC, JMJD6, JPT1, JRK, JRKL, KANK1, KANSL3,
KAT8, KAZALD1, KBTBD4, KBTBD7, KCTD10, KDELR2, KDM1A, KDM5C, KDM5D, KDM6A, KDM8, KHDC4, KIAA0408, KIAA0586, KIAA0825, KIAA1755, KIF7, KIFBP, KLC4, KLHDC2, KLHL1, KLHL11, KLHL12, KLHL14, KLHL22,
KLHL23, KLHL35, KLHL7, KLHL8, KLHL9, KMT5B, KPNA6, KPTN, KRABD3, KRIT1, L3MBTL2, L3MBTL3, LANCL2, LAS1L, LCMT2, LEMD3, LENG8, LETM1, LINC01089, LIX1L, LMAN2, LMCD1, LMNB2, LNPK, LNX2,
LPCAT1, LPIN2, LRFN1, LRFN4, LRP3, LRPAP1, LRRC41, LRRN3, LRSAM1, LTBP4, LTK, LUC7L, LY6H, LYPLA1, LYSMD1, MACROD1, MACROH2A1, MAEA, MAGED1, MAGED2, MAGEE1, MAGEE2, MAGEL2, MAIP1, MAN1B1,
MAOA, MAP3K4, MAPDA, MAPK8IP2, MARCHF7, MARCKS, MARS2, MAT2A, MATN1, MAU2, MB21D2, MBIP, MCCC2, MCM5, MCM8, MCM9, MCMBP, MCU, MDH2, MECR, MED16, MED17, MED20, MED22, MED23,
MEIS1, METAP1D, MFGE8, MFSD11, MGAT4C, MGST3, MIB2, MICU3, MIEF1, MIER2, MIMS1, MINDY4, MINPP1, MIR22HG, MIR670HG, MIS18BP1, MLST8, MLX, MMUT, MOCS3, MOGS, MON1A, MORF4L2, MORN4, MPDZ,
MRI1, MROH1, MRPL14, MRPL28, MRPL44, MRPS22, MSH2, MSRB2, MT-ATP6, MTA2, MTCP1, MTERF4, MTFMT, MTG1, MTIF2, MTMR1, MTMR3, MTMR6, MTRR, MYBBP1A, MYCL, MYCLP1, MYL6, MYNN, MYT1,
N4BP2, N4BP2L2, NAA20, NAA25, NAE1, NAGK, NAP1L2, NAP1L3, NARS1, NBDY, NCAPD3, NCBP2, NCBP2L, NCBP3, NCEH1, NCKIPSD, NCOA4, NCOA5, NDC80, NDFIP1, NDRG3, NDUFA9, NDUFAF1, NDUFB11, NDUFS1,
NDUFS8, NDUFV1, NECAP1, NELFA, NELFCD, NFRKB, NFS1, NFU1, NFXL1, NFYA, NFYB, NFYC, NGLY1, NGRN, NIF3L1, NIFK, NINL, NIPA2, NIPSNAP1, NIPSNAP2, NIT1, NLE1, NME7, NOB1, NOC2L,
NOC3L, NOL11, NOL6, NOL9, NOP16, NOP2, NOP56, NOSIP, NPR2, NPSR1, NQO1, NR1I3, NR2F1, NR3C2, NRIP2, NRN1, NRROS, NT5C2, NUDCD1, NUDCD3, NUDT17, NUDT21, NUDT22, NUFIP2, NUP133,
NUP153, NUP155, NUP205, NUP93, NUPR2, NYAP1, NYNRIN, OAT, OBI1, OGN, OLFM3, OPA3, OPRL1, OR52H1, ORMDL3, OSBPL11, OSTM1, OTUB1, OTUD1, OXA1L, OXSR1, P4HTM, PABPN1, PAK1IP1, PANK4,
PAQR7, PARG, PARVA, PATJ, PCCA, PCDH10, PCDH19, PCDH20, PCDHA10, PCDHA9, PCDHB11, PCDHB12, PCDHB15, PCDHB3, PCDHB4, PCDHB5, PCNA, PCNX4, PCSK1, PCSK7, PDCD2L, PDCD7, PDCL, PDE4C, PDHA1,
PDHA2, PDK1, PDLIM7, PDSS1, PDSS2, PDXP, PEBP1, PEG3, PES1, PEX10, PEX11B, PEX13, PEX14, PEX19, PEX26, PEX5, PFAS, PGLYRP1, PGRMC1, PHF1, PHF2, PHF6, PI4KB, PIAS3, PID1,
PIGG, PITPNM1, PJA1, PKD2, PLA2G15, PLA2G5, PLD6, PLPPR2, PLRG1, PLXNC1, PMM2, PNCK, PNMA2, PNMT, PNPLA3, PODXL2, POFUT1, POGZ, POLDIP2, POLL, POLR1A, POLR1B, POLR2A, POLR3A, POLR3B,
POLR3F, POLRMT, POMGNT2, POU3F4, POU4F1, POU6F2, PPIE, PPL, PPM1G, PPME1, PPP1CC, PPP1R26, PPP1R3F, PPP2R1A, PPP4R3A, PPP4R3B, PPP5C, PPP6C, PPP6R3, PPT2, PRDM16-DT, PRDX2, PRKACB, PRKAR1A, PRKAR1B,
PRKRA, PRMT1, PRMT2, PRMT7, PRPF18, PRPF4, PRPS1, PRPSAP1, PRR22, PRRC1, PRSS41, PRSS50, PSAP, PSMA1, PSMB5, PSMC3, PSMC3IP, PSMC4, PSMD1, PSMD4, PSMD5, PSMD9, PSMF1, PTBP1, PTGS1,
PTK2, PTPA, PTPRF, PTPRO, PTS, PUF60, PUS3, PWP1, PWP2, PYGB, PYGO2, QPCT, QRSL1, QSOX1, QSOX2, QTRT2, RAB1B, RAB1C, RAB27A, RAB39A, RAB3GAP1, RAB9B, RAE1, RAF1, RALBP1,
RALGAPA1, RANBP10, RANBP17, RANBP3, RANBP6, RANGAP1, RAPGEF6, RBBP4, RBBP5, RBBP7, RBBP8, RBFA, RBM10, RBM11, RBM12B, RBM14, RBM14-RBM4, RBM19, RBM20, RBM24, RBM25, RBM3, RBM39, RBM4, RBM42,
RBM45, RBM4B, RCAN3, RCBTB2, RCC1, RCE1, RDH12, RDH13, RDH14, RDX, RECQL, RECQL4, RELCH, RGS13, RGS19, RHOT1, RINT1, RIOK1, RLBP1, RMRP, RNF168, RNF187, RNF2, RNF216, RNF25,
RNF6, RNGTT, RNPC3, RNPEP, RPA1, RPA2, RPAP1, RPL27, RPL7L1, RPN2, RPPH1, RPRD1B, RPS6KA6, RPS6KC1, RRAGB, RRM1, RRP15, RRP9, RSBN1, RSKR, RSL24D1, RSRP1, RTL8A, RTL8B, RTL8C,
RTN4IP1, RUFY3, S100B, SACM1L, SAE1, SALL3, SAP30, SAP30BP, SARS1, SART3, SCARF2, SCN5A, SCN9A, SCRN2, SCYL1, SDAD1, SDHA, SEC22A, SEC23B, SEC24C, SEC61A2, SELENON, SELENOO, SEPHS1, SEPTIN9,
SERPINI1, SESN1, SETD4, SETMAR, SETX, SF3A3, SF3B3, SFMBT2, SFT2D3, SFXN1, SGF29, SGSM3, SH3BGRL, SHISA3, SHMT1, SHMT2, SHOX2, SHROOM1, SIN3B, SIRT1, SIRT6, SKAP2, SKIDA1, SLBP, SLC13A5,
SLC16A11, SLC17A5, SLC19A1, SLC1A6, SLC22A17, SLC25A11, SLC25A12, SLC25A18, SLC25A21, SLC25A24, SLC25A34, SLC25A36, SLC25A38, SLC25A4, SLC26A8, SLC27A2, SLC27A4, SLC30A10, SLC30A5, SLC33A2, SLC35A3, SLC36A4, SLC37A1, SLC38A7, SLC39A6,
SLC44A5, SLC46A1, SLC4A10, SLC4A1AP, SLC4A3, SLC52A3, SLC5A5, SLC6A1, SLC75A1, SLC7A6, SLF2, SLITRK6, SLX1A, SLX1B, SMAD5, SMARCAL1, SMARCB1, SMC2, SMCHD1, SMG8, SMIM12, SMIM24, SMIM36, SMO, SMOC1,
SMPD2, SMYD1, SMYD4, SNAP47, SND1, SNIP1, SNRK, SNRNP40, SNRNP48, SNRNP70, SNRPB, SNX12, SNX16, SNX17, SNX21, SORD, SOX1-OT, SOX11, SOX3, SPC24, SPCS3, SPHK2, SPINT2, SPRYD3, SPRYD7,
SPTB, SPX, SRARP, SREBF1, SRPRB, SRRT, SRSF1, SRSF10, SRSF2, SRSF3, SRSF6, SRSF7, SS18L1, SSR2, ST7, ST7L, ST8SIA4, STAG1, STAG2, STAM, STAMBPL1, STAT5B, STAT6, STIL, STK25,
STOML1, STRIP1, STX12, STX18, STX1A, STX5, STYX, SUCLG2, SULT4A1, SUMF1, SUMF2, SUN1, SUSD5, SUV39H1, SWSAP1, SYAP1, SYDE2, SYMPK, SYNGR3, SYP, TADA1, TAF1B, TAF2, TAGAP, TAS1R3,
TASOR, TATDN2, TBC1D13, TBC1D23, TBX1, TCERG1, TCTN2, TDRD5, TEDDM2P, TFCP2, THAP11, THBS1, THOC1, THUMPD3-AS1, TIA1, TIGD5, TIMM10, TIMM22, TIPRL, TM9SF2, TM9SF3, TMC3, TMED4, TMEM101, TMEM130,
TMEM144, TMEM165, TMEM183A, TMEM183BP, TMEM185A, TMEM201, TMEM237, TMEM35A, TMEM45A, TMEM59, TMEM59L, TMEM68, TMEM70, TMEM74, TMEM87A, TMEM87B, TMEM9, TMEM91, TMOD3, TMUB1, TMUB2, TMX1, TMX3, TMX4, TNIP3,
TNNT2, TNPO3, TOE1, TOGARAM1, TOMM34, TOMM40, TOR2A, TPGS1, TPX2, TRA2A, TRA2B, TRAM1, TRAPPC11, TRAPPC2L, TRAPPC3, TRAPPC9, TRIB2, TRIM27, TRIM28, TRIM32, TRIM68, TRIP4, TRIR, TRMT2A, TRMT2B,
TRPC4AP, TRPC7, TRPM7, TRPV2, TRUB1, TRUB2, TSC22D2, TSEN15, TSEN2, TSFM, TSN, TSNAX, TSPAN11, TSPAN13, TSPAN33, TSPAN6, TSPYL1, TSPYL4, TSPYL6, TSTD2, TTC27, TTC32, TTF2, TTN, TUBGCP4,
TUBGCP5, TXNDC15, TXNDC5, TYMP, U2AF2, UAP1L1, UBA1, UBA2, UBA5, UBE2J2, UBE2S, UBE2Z, UBE3C, UBE3D, UBLCP1, UHRF2, UMAD1, UMPS, UNC119, UNC13B, UNC45A, UPK1B, UQCRC2, URGCP, USP10,
USP11, USP19, USP22, USP39, USPL1, UTP18, UTY, VAT1, VBP1, VCP, VDAC3, VIL1, VILL, VIRMA, VMA12, VMAC, VOPP1, VPS18, VPS35, VPS35L, VPS36, VPS45, VPS72, VWA5A, VWA5B2,
WDCP, WDR20, WDR35, WDR36, WDR37, WDR43, WDR45B, WDR5, WDR6, WDR62, WDR7, WDR70, WDR74, WDR75, WDR77, WDR82, WDR97, WIPI2, WRAP73, WRNIP1, WT1, WWP2, XKR7, XPO1, XPO5,
XPOT, XRCC2, XRCC5, YAP1, YARS1, YARS2, YEATS4, YIPF2, YME1L1, YTHDF2, ZBTB24, ZBTB45, ZBTB6, ZBTB9, ZC3HC1, ZC4H2, ZCCHC12, ZCCHC18, ZCCHC3, ZCCHC8, ZCWPW2, ZDHHC16, ZDHHC5, ZFP90, ZFTA,
ZGPAT, ZIC2, ZKSCAN3, ZKSCAN4, ZNF12, ZNF18, ZNF184, ZNF213, ZNF235, ZNF248, ZNF250, ZNF251, ZNF275, ZNF316, ZNF317, ZNF319, ZNF322, ZNF329, ZNF367, ZNF397, ZNF420, ZNF446, ZNF449, ZNF503, ZNF511,
ZNF585A, ZNF585B, ZNF606, ZNF618, ZNF629, ZNF655, ZNF672, ZNF692, ZNF7, ZNF711, ZNF746, ZNF764, ZNF780A, ZNF780B, ZNF790, ZNF865, ZNF878, ZNF880, ZNRD2, ZSCAN18, ZSCAN21, ZW10, ZXDC

Set: Genes Up-Regulated In The Astrocytes Of R6/2 Mice Vs WT At 3 Month Old GSE124846
Study: GSE124846
